Organism: Homo sapiens
Source: Harmonizome dataset NIBR DRUG-seq U2OS MoA Box Gene Expression Profiles
Set type: drug perturbation
Association: gene-drug perturbation associations by differential expression of gene following drug perturbation
Measurement: gene expression by RNA-seq

Increased expression (27):
RPS16 DHPS NT5DC2 VAPA SURF1 MRPL37 SF3B6 FAM50A ZNRD2 SCAND1 GSDMD ABHD14B UQCRC1 PSMD12 HSPB1 PAFAH1B3 IDH3G LGALS1 RPS15 LMNA CLPP CDC20 PPDPF KRT17 WDR13
KRT18 EIF5AL1

Decreased expression (29):
SCARB2, TUSC3, MBTPS1, RPAIN, NFKB1, PSMG2, TMED3, GTF3A, HNRNPD, CYB5A, KCTD21, PNMA1, UBE2Q1, EID2, PRDX3, STMN1, RPS23, ZC3H3, GNPTAB, POLE3, TPM1, LAMTOR5, SLC20A1, SBDS, AEBP1,
ADO, TEAD2, PABPC1L, HLA-B

Gene set: BB-55-JH29_1uM
Dose=1uM (Novartis)
